Pravastatin (sodium)_SK-MEL-2
Homo sapiens, Harmonizome dataset Tahoe Therapeutics Tahoe 100M Perturbation Atlas

Pravastatin (sodium) perturbation in SK-MEL-2 cell line (Tahoe Therapeutics)

Set type: drug perturbation
Association: gene-drug perturbation associations by differential expression of gene following drug perturbation
Measurement: gene expression by RNA-seq

Increased expression (100):
VIM, NAV2, NLGN1, CENPF, SLC39A11, RPS3, GBE1, FNDC3B, EGLN1, NOTCH2, AFF1, HSP90AA1, HNRNPA2B1, DCBLD2, PTPRM, IGF2BP2, PFKFB4, UACA, CHST11, CDC42BPA, RBM6, TRIO, LRMDA, VMP1, MSI2,
CLIP4, CXCL8, NGLY1, AKAP12, IGFN1, ERC2, PTK2, ANKRD12, CLEC2D, PRELID2, AKT3, AKAP13, BNIP3L, ATXN1, NEDD4L, LINGO2, FAM13A, SEPTIN9, TUSC3, CD109, NCKAP1, HIVEP2, GPR137B, PCBP2, MSN,
ZCCHC7, GOLGA4, WAC, ANKRD36, MCL1, ANKRD11, SEC31A, GALNT2, FLNB, SMAD3, ITPR1, CELF2, SRPK2, ANO6, SREK1, MMP12, RPS12, EIF3A, CTBP2, THOC2, CALM2, PIK3C3, WDFY1, KMT2E, PHC2,
MOSMO, CEP250, SBF2, DIP2C, SKIC3, ELP2, LUC7L3, PPFIBP1, CEP170, PITPNC1, EXOC6B, GPHN, LPP, CTNNA1, NBAS, MT2A, RAI1, ATP13A3, HNRNPR, PRRC2C, RASAL2, ACTN1, KAZN, CSNK1G1, AFDN

Decreased expression (100):
- GAPDH (glyceraldehyde-3-phosphate dehydrogenase)
- HSPA5 (heat shock protein family A (Hsp70) member 5)
- FMN1 (formin 1)
- FRMD4A (FERM domain containing 4A)
- LSAMP (limbic system associated membrane protein)
- NRG3 (neuregulin 3)
- LOC112694756 (uncharaterized LOC112694756)
- PABPC1 (poly(A) binding protein cytoplasmic 1)
- ICAM1 (intercellular adhesion molecule 1)
- SERPINE2 (serpin family E member 2)
- NDRG1 (N-myc downstream regulated 1)
- PDIA3 (protein disulfide isomerase family A member 3)
- PGK1 (phosphoglycerate kinase 1)
- TMSB10 (thymosin beta 10)
- FHIT (fragile histidine triad diadenosine triphosphatase)
- EIF1 (eukaryotic translation initiation factor 1)
- FN1 (fibronectin 1)
- HSP90B1 (heat shock protein 90 beta family member 1)
- PTTG1IP (PTTG1 interacting protein)
- IMMP2L (inner mitochondrial membrane peptidase subunit 2)
- VDAC1 (voltage dependent anion channel 1)
- FTL (ferritin light chain)
- EEF2 (eukaryotic translation elongation factor 2)
- ERO1A (endoplasmic reticulum oxidoreductase 1 alpha)
- HMGA1 (high mobility group AT-hook 1)
- RAB7A (RAB7A, member RAS oncogene family)
- IGFBP3 (insulin like growth factor binding protein 3)
- CANX (calnexin)
- PKM (pyruvate kinase M1/2)
- RPLP1 (ribosomal protein lateral stalk subunit P1)
- WSB1 (WD repeat and SOCS box containing 1)
- RALY (RALY heterogeneous nuclear ribonucleoprotein)
- MAP4 (microtubule associated protein 4)
- LDHA (lactate dehydrogenase A)
- ENO1 (enolase 1)
- CCND1 (cyclin D1)
- ACTG1 (actin gamma 1)
- HLA-B (major histocompatibility complex, class I, B)
- TKT (transketolase)
- DDX5 (DEAD-box helicase 5)
- RPL35A (ribosomal protein L35a)
- SQSTM1 (sequestosome 1)
- RPL38 (ribosomal protein L38)
- APOD (apolipoprotein D)
- CADM1 (cell adhesion molecule 1)
- PHLDA1 (pleckstrin homology like domain family A member 1)
- RRBP1 (ribosome binding protein 1)
- SPDYA (speedy/RINGO cell cycle regulator family member A)
- PMEL (premelanosome protein)
- CALR (calreticulin)
- KDM3A (lysine demethylase 3A)
- LMNA (lamin A/C)
- NAMPT (nicotinamide phosphoribosyltransferase)
- RHEB (Ras homolog, mTORC1 binding)
- ARF1 (ARF GTPase 1)
- ATP1B3 (ATPase Na+/K+ transporting subunit beta 3)
- DYRK1A (dual specificity tyrosine phosphorylation regulated kinase 1A)
- ARHGAP5 (Rho GTPase activating protein 5)
- PRAME (PRAME nuclear receptor transcriptional regulator)
- P4HA2 (prolyl 4-hydroxylase subunit alpha 2)
- CDK6 (cyclin dependent kinase 6)
- MATR3 (matrin 3)
- COPB2 (coat protein complex I subunit beta 2)
- TASOR2 (transcription activation suppressor family member 2)
- RPS15 (ribosomal protein S15)
- GNB1 (G protein subunit beta 1)
- SP100 (SP100 nuclear body protein)
- RIGI (RNA sensor RIG-I)
- RPL34 (ribosomal protein L34)
- CSTF3 (cleavage stimulation factor subunit 3)
- FRMD5 (FERM domain containing 5)
- LTN1 (listerin E3 ubiquitin protein ligase 1)
- PRRC2B (proline rich coiled-coil 2B)
- ANXA2 (annexin A2)
- TFRC (transferrin receptor)
- FOXO3 (forkhead box O3)
- BRWD3 (bromodomain and WD repeat domain containing 3)
- TRA2A (transformer 2 alpha homolog)
- FTH1 (ferritin heavy chain 1)
- FER (FER tyrosine kinase)
- BRAF (B-Raf proto-oncogene, serine/threonine kinase)
- PNRC1 (proline rich nuclear receptor coactivator 1)
- ATF4 (activating transcription factor 4)
- RNF19A (ring finger protein 19A, RBR E3 ubiquitin protein ligase)
- TIMP3 (TIMP metallopeptidase inhibitor 3)
- HIPK2 (homeodomain interacting protein kinase 2)
- WDR45B (WD repeat domain 45B)
- TCF20 (transcription factor 20)
- DYNC1H1 (dynein cytoplasmic 1 heavy chain 1)
- RBPJ (recombination signal binding protein for immunoglobulin kappa J region)
- RPS23 (ribosomal protein S23)
- RBM39 (RNA binding motif protein 39)
- BSG (basigin (Ok blood group))
- KIAA1549L (KIAA1549 like)
- TPTEP2-CSNK1E (TPTEP2-CSNK1E readthrough)
- CTSD (cathepsin D)
- TBC1D22A (TBC1 domain family member 22A)
- TPT1 (tumor protein, translationally-controlled 1)
- NSD2 (nuclear receptor binding SET domain protein 2)
- ZBTB20 (zinc finger and BTB domain containing 20)
